CPC015 MCF7 6H-aliskiren hemifumarate-10.0
Homo sapiens, Enrichr library LINCS L1000 Chem Pert

Set type: genes differentially expressed after treatment with a drug or compound
Resource: https://clue.io/

Up-regulated or higher (16):
- ASB4 (ankyrin repeat and SOCS box containing 4)
- ATXN10 (ataxin 10)
- AVP (arginine vasopressin)
- BCL2L10 (BCL2 like 10)
- CCND2 (cyclin D2)
- CD8B (CD8 subunit beta)
- CEP164 (centrosomal protein 164)
- CFH (complement factor H)
- CIB2 (calcium and integrin binding family member 2)
- CYP1A2 (cytochrome P450 family 1 subfamily A member 2)
- DNAH3 (dynein axonemal heavy chain 3)
- DPM2 (dolichyl-phosphate mannosyltransferase subunit 2, regulatory)
- ITGB1BP1 (integrin subunit beta 1 binding protein 1)
- PPP1R17 (protein phosphatase 1 regulatory subunit 17)
- PROM1 (prominin 1)
- ZNF329 (zinc finger protein 329)

Down-regulated or lower (16):
- COL10A1 (collagen type X alpha 1 chain)
- TRPM3 (transient receptor potential cation channel subfamily M member 3)
- HLA-DMA (major histocompatibility complex, class II, DM alpha)
- ASMT (acetylserotonin O-methyltransferase)
- CCHCR1 (coiled-coil alpha-helical rod protein 1)
- DNAI2 (dynein axonemal intermediate chain 2)
- GAR1 (GAR1 ribonucleoprotein)
- CGA (glycoprotein hormones, alpha polypeptide)
- ATP2C1 (ATPase secretory pathway Ca2+ transporting 1)
- ARHGAP25 (Rho GTPase activating protein 25)
- ASF1A (anti-silencing function 1A histone chaperone)
- HADHA (hydroxyacyl-CoA dehydrogenase trifunctional multienzyme complex subunit alpha)
- RRP1B (ribosomal RNA processing 1B)
- FBXO11 (F-box protein 11)
- COL4A3 (collagen type IV alpha 3 chain)
- CD3G (CD3 gamma subunit of T-cell receptor complex)
